Organism: Homo sapiens
Source: Harmonizome dataset Tahoe Therapeutics Tahoe 100M Perturbation Atlas
Set type: drug perturbation
Association: gene-drug perturbation associations by differential expression of gene following drug perturbation
Measurement: gene expression by RNA-seq

Increased expression (96):
NLGN1, LMO7, CEMIP, COL6A3, STAT1, DSCAM, APP, MAML2, ARID4B, MACF1, RABGEF1, JMJD1C, NALF1, MYO1E, USP34, ALCAM, HERC4, STK24, COL6A1, TPI1, WDFY3, EEF2, RNF213, PTK2, SLTM,
INHBA, REV3L, DSPP, DCBLD2, CD55, AKAP12, PCDH9, LIMS1, CERS6, ELOVL5, TAS2R14, HSPH1, SLC38A1, YWHAG, DOCK5, NR3C1, RPL12, MARCHF7, STC1, AGAP1, SHANK2, CPEB4, CD44, RPS12, ERRFI1,
KDM2A, POLR2A, PABPC1, GRB10, NHSL1, DLG1, HLA-B, VMP1, PRRC2C, ITGA2, GMDS, NDRG1, TRIO, MAP4K4, TCF12, ANXA2, SGIP1, MED13L, GPHN, AOPEP, RPS8, RPL37A, RIGI, TXNRD1, HSP90AA1,
P4HB, RORA, APLP2, SRPK2, UBE2E2, GBE1, NBEAL1, GOLGA4, PITPNC1, SMYD3, BBX, HSP90AB1, ESYT2, TAX1BP1, AKAP13, ADAMTS6, IMMP2L, ASH1L, DPP10, NSMCE2, BIRC6

Decreased expression (78):
PDE4D, GAPDH, EFNA5, HSPA5, TMSB10, FTL, NKD1, ASPH, HSP90B1, FNDC3B, FAM13A, EGFR, ELL2, GPC6, IGFBP3, CNOT2, CDH13, FNDC3A, NAMPT, ERO1A, CANX, NAV2, WSB1, PSD3, PDE10A,
PTMA, PTPRM, NFAT5, ROBO2, PLEKHA5, OGA, DOCK4, FN1, EIF1, ROBO1, SAMD4A, DST, ZC3HAV1, PDLIM5, CUX1, CTNNA1, IGF2, MMAB, VIM, B2M, SLC2A13, PDE3A, TPT1, PARD3, MAML3,
HNRNPU, EXT1, PRKCA, SEC31A, HNRNPA2B1, THSD4, SRGAP1, SETD5, TBC1D22A, VCL, MYOF, SND1, KMT2C, ATXN1, BPTF, MT2A, NAP1L1, PTPN12, ADARB2, TAF15, PLOD2, NUFIP2, RAD51B, SMAD3, PLCB1,
PCBP3, RPS6, CACNA2D3

Gene set: Idarubicin (hydrochloride)_NCI-H596
Idarubicin (hydrochloride) perturbation in NCI-H596 cell line (Tahoe Therapeutics)
